Gene set: Retinoic acid_SW480
Species: Homo sapiens
Database: Harmonizome dataset Tahoe Therapeutics Tahoe 100M Perturbation Atlas
Description: Retinoic acid perturbation in SW480 cell line (Tahoe Therapeutics)
Set type: drug perturbation
Association: gene-drug perturbation associations by differential expression of gene following drug perturbation
Measurement: gene expression by RNA-seq

Increased expression (100):
- NKD1 (NKD inhibitor of Wnt signaling pathway 1)
- NAV2 (neuron navigator 2)
- ROBO2 (roundabout guidance receptor 2)
- CDH13 (cadherin 13)
- INTS6 (integrator complex subunit 6)
- VCL (vinculin)
- WWOX (WW domain containing oxidoreductase)
- RAD51B (RAD51 paralog B)
- IMMP2L (inner mitochondrial membrane peptidase subunit 2)
- SDK1 (sidekick cell adhesion molecule 1)
- ADGRL2 (adhesion G protein-coupled receptor L2)
- CCND1 (cyclin D1)
- ASPH (aspartate beta-hydroxylase)
- MSI2 (musashi RNA binding protein 2)
- EXOC4 (exocyst complex component 4)
- TNS3 (tensin 3)
- CDK6 (cyclin dependent kinase 6)
- GMDS (GDP-mannose 4,6-dehydratase)
- SKAP1 (src kinase associated phosphoprotein 1)
- HSP90AA1 (heat shock protein 90 alpha family class A member 1)
- NPAS2 (neuronal PAS domain protein 2)
- HDAC4 (histone deacetylase 4)
- FRMD5 (FERM domain containing 5)
- ACTN1 (actinin alpha 1)
- CHST11 (carbohydrate sulfotransferase 11)
- HNRNPA2B1 (heterogeneous nuclear ribonucleoprotein A2/B1)
- SPATA13 (spermatogenesis associated 13)
- MAML2 (mastermind like transcriptional coactivator 2)
- FHIT (fragile histidine triad diadenosine triphosphatase)
- PCDH9 (protocadherin 9)
- PTPRN2 (protein tyrosine phosphatase receptor type N2)
- LPP (LIM domain containing preferred translocation partner in lipoma)
- LRMDA (leucine rich melanocyte differentiation associated)
- PDE4D (phosphodiesterase 4D)
- SLC2A1 (solute carrier family 2 member 1)
- PTPRK (protein tyrosine phosphatase receptor type K)
- PDLIM5 (PDZ and LIM domain 5)
- MED13 (mediator complex subunit 13)
- SMURF2 (SMAD specific E3 ubiquitin protein ligase 2)
- IGF1R (insulin like growth factor 1 receptor)
- MTCL1 (microtubule crosslinking factor 1)
- SMYD3 (SET and MYND domain containing 3)
- CUX1 (cut like homeobox 1)
- GLI3 (GLI family zinc finger 3)
- SRSF1 (serine and arginine rich splicing factor 1)
- TRMT11 (tRNA methyltransferase 11)
- CEMIP (cell migration inducing hyaluronidase 1)
- SNTB1 (syntrophin beta 1)
- SYT1 (synaptotagmin 1)
- SLC5A3 (solute carrier family 5 member 3)
- CTBP2 (C-terminal binding protein 2)
- GNB1 (G protein subunit beta 1)
- BACE2 (beta-secretase 2)
- GRIK5 (glutamate ionotropic receptor kainate type subunit 5)
- NFAT5 (nuclear factor of activated T cells 5)
- ANXA3 (annexin A3)
- CD44 (CD44 molecule (IN blood group))
- AGAP1 (ArfGAP with GTPase domain, ankyrin repeat and PH domain 1)
- SYK (spleen associated tyrosine kinase)
- DIAPH2 (diaphanous related formin 2)
- EPHB2 (EPH receptor B2)
- TBC1D8 (TBC1 domain family member 8)
- EGFR (epidermal growth factor receptor)
- UGGT2 (UDP-glucose glycoprotein glucosyltransferase 2)
- SAMD4A (sterile alpha motif domain containing 4A)
- NAB1 (NGFI-A binding protein 1)
- BICD1 (BICD cargo adaptor 1)
- FARP1 (FERM, ARH/RhoGEF and pleckstrin domain protein 1)
- UBAP2 (ubiquitin associated protein 2)
- TNIK (TRAF2 and NCK interacting kinase)
- COBL (cordon-bleu WH2 repeat protein)
- SLC12A2 (solute carrier family 12 member 2)
- EHBP1 (EH domain binding protein 1)
- WDR43 (WD repeat domain 43)
- ACTN4 (actinin alpha 4)
- ROCK2 (Rho associated coiled-coil containing protein kinase 2)
- CNKSR3 (CNKSR family member 3)
- GNPDA1 (glucosamine-6-phosphate deaminase 1)
- RABGAP1L (RAB GTPase activating protein 1 like)
- CLSTN2 (calsyntenin 2)
- GALNT18 (polypeptide N-acetylgalactosaminyltransferase 18)
- ANO1 (anoctamin 1)
- CMIP (c-Maf inducing protein)
- AIG1 (androgen induced 1)
- RALY (RALY heterogeneous nuclear ribonucleoprotein)
- SERINC5 (serine incorporator 5)
- PHLDB2 (pleckstrin homology like domain family B member 2)
- NPAS3 (neuronal PAS domain protein 3)
- FMNL2 (formin like 2)
- MTHFD1L (methylenetetrahydrofolate dehydrogenase (NADP+ dependent) 1 like)
- HLCS (holocarboxylase synthetase)
- HIVEP2 (HIVEP zinc finger 2)
- FAT1 (FAT atypical cadherin 1)
- MTAP (methylthioadenosine phosphorylase)
- TMEM163 (transmembrane protein 163)
- EZR (ezrin)
- ARID1B (AT-rich interaction domain 1B)
- VOPP1 (VOPP1 WW domain binding protein)
- LOC102724023 (glutamine amidotransferase class 1 domain containing 3B)
- FARS2 (phenylalanyl-tRNA synthetase 2, mitochondrial)

Decreased expression (100):
- GAPDH (glyceraldehyde-3-phosphate dehydrogenase)
- RPS6 (ribosomal protein S6)
- SLC2A3 (solute carrier family 2 member 3)
- PABPC1 (poly(A) binding protein cytoplasmic 1)
- RPL26 (ribosomal protein L26)
- EIF1 (eukaryotic translation initiation factor 1)
- RPS2 (ribosomal protein S2)
- HSP90B1 (heat shock protein 90 beta family member 1)
- GOLGA4 (golgin A4)
- RPS3 (ribosomal protein S3)
- RPL35A (ribosomal protein L35a)
- ESYT2 (extended synaptotagmin 2)
- RPS19 (ribosomal protein S19)
- MORF4L2 (mortality factor 4 like 2)
- EEF2 (eukaryotic translation elongation factor 2)
- RPL12 (ribosomal protein L12)
- RPL7 (ribosomal protein L7)
- RBM39 (RNA binding motif protein 39)
- RPS12 (ribosomal protein S12)
- TMSB10 (thymosin beta 10)
- RPS13 (ribosomal protein S13)
- NPM1 (nucleophosmin 1)
- RPLP1 (ribosomal protein lateral stalk subunit P1)
- ANLN (anillin, actin binding protein)
- RPL19 (ribosomal protein L19)
- RPL23 (ribosomal protein L23)
- RPL11 (ribosomal protein L11)
- AKAP9 (A-kinase anchoring protein 9)
- TXNIP (thioredoxin interacting protein)
- ZNF292 (zinc finger protein 292)
- TPT1 (tumor protein, translationally-controlled 1)
- RPLP2 (ribosomal protein lateral stalk subunit P2)
- P4HA1 (prolyl 4-hydroxylase subunit alpha 1)
- RPL37A (ribosomal protein L37a)
- HSP90AB1 (heat shock protein 90 alpha family class B member 1)
- KMT2C (lysine methyltransferase 2C)
- RPS8 (ribosomal protein S8)
- RPL5 (ribosomal protein L5)
- NKTR (natural killer cell triggering receptor)
- RPL36A (ribosomal protein L36a)
- ARHGEF12 (Rho guanine nucleotide exchange factor 12)
- THOC2 (THO complex subunit 2)
- OGA (O-GlcNAcase)
- SERPINE1 (serpin family E member 1)
- RPL32 (ribosomal protein L32)
- PROX1 (prospero homeobox 1)
- RPS24 (ribosomal protein S24)
- ITPR2 (inositol 1,4,5-trisphosphate receptor type 2)
- GARS1 (glycyl-tRNA synthetase 1)
- BRWD3 (bromodomain and WD repeat domain containing 3)
- PRRC2C (proline rich coiled-coil 2C)
- MKI67 (marker of proliferation Ki-67)
- MT2A (metallothionein 2A)
- RPL37 (ribosomal protein L37)
- UBA6 (ubiquitin like modifier activating enzyme 6)
- RPS25 (ribosomal protein S25)
- NDRG1 (N-myc downstream regulated 1)
- PGK1 (phosphoglycerate kinase 1)
- RPS21 (ribosomal protein S21)
- RICTOR (RPTOR independent companion of MTOR complex 2)
- RPS27A (ribosomal protein S27a)
- DIAPH3 (diaphanous related formin 3)
- GLG1 (golgi glycoprotein 1)
- SBF2 (SET binding factor 2)
- SETD5 (SET domain containing 5)
- TMF1 (TATA element modulatory factor 1)
- RPL18 (ribosomal protein L18)
- HMGA1 (high mobility group AT-hook 1)
- RACK1 (receptor for activated C kinase 1)
- VGLL4 (vestigial like family member 4)
- RPL7A (ribosomal protein L7a)
- USP34 (ubiquitin specific peptidase 34)
- ABHD2 (abhydrolase domain containing 2, acylglycerol lipase)
- RPS23 (ribosomal protein S23)
- RPL38 (ribosomal protein L38)
- KMT2E (lysine methyltransferase 2E (inactive))
- NIPSNAP2 (nipsnap homolog 2)
- CKAP2 (cytoskeleton associated protein 2)
- RPLP0 (ribosomal protein lateral stalk subunit P0)
- ERRFI1 (ERBB receptor feedback inhibitor 1)
- TAF1D (TATA-box binding protein associated factor, RNA polymerase I subunit D)
- SMC4 (structural maintenance of chromosomes 4)
- NIPBL (NIPBL cohesin loading factor)
- SCAF11 (SR-related CTD associated factor 11)
- PCBP2 (poly(rC) binding protein 2)
- UBC (ubiquitin C)
- RPL9 (ribosomal protein L9)
- MIS18BP1 (MIS18 binding protein 1)
- ARID4B (AT-rich interaction domain 4B)
- SPAG9 (sperm associated antigen 9)
- RPL31 (ribosomal protein L31)
- XPO1 (exportin 1)
- RPL36 (ribosomal protein L36)
- LUC7L3 (LUC7 like 3 pre-mRNA splicing factor)
- PDE8A (phosphodiesterase 8A)
- RIOK3 (RIO kinase 3)
- RPL28 (ribosomal protein L28)
- ROBO1 (roundabout guidance receptor 1)
- CCDC82 (coiled-coil domain containing 82)
- TAF15 (TATA-box binding protein associated factor 15)
